Gene list: CRCGN008_HEPG2_24H:D09
Species: Homo sapiens
Database: Harmonizome dataset Carcinogenome Chemical Perturbation Carcinogenicity Signatures
Description: 2-ethyl-2-hexenal 9.9 um perturbation at 24 h in HEPG2 (Carcinogenome)
Set type: small molecule perturbation
Association: gene-small molecule perturbation associations by differential expression of gene following small molecule perturbation
Measurement: gene expression by L1000 assay

Increased expression (1000):
MOK IL1B LCN2 EDN1 HLA-DMA LOXL1 P4HTM PTGS2 SYNGR3 OXCT1 CCDC85B CCL2 E2F2 TLR4 RPL39L CAPN1 SNX7 TATDN2 FOS FCHO1 CHN1 RELB MELK CBR1 SLC25A13
DCUN1D4 SSBP2 ANO10 FPGS SQOR CDPF1 TCERG1 DNM1L IKBKE CYCS STIMATE CEBPZ CXCL2 PLSCR1 POLD4 FIS1 ABCB6 LOC122526780 POLR2I TRAPPC6A TAC4 INSIG1 COL4A1 SLC35A3 ADGRE5
ENOPH1 PARP1 RRAGA NAP1L3 SPAG7 LPAR2 TXNRD1 NFE2L2 MLYCD KLHL9 BTK PCDHB13 WDR7 USP20 KIFBP STXBP2 JADE2 KIT CPPED1 SLC22A4 EPHA3 IL1A ZNF423 SCAND1 PAF1
HEBP1 DNMT3A KCNA3 TENT4A IKZF1 MUC1 EHD1 MBNL2 MLLT11 EFCAB6 SPINT2 PGRMC1 NPDC1 GSTZ1 C1GALT1 PIK3R4 ATXN1 ZNF226 TIMP2 DCHS2 AZIN2 TXNL4B NOSIP REC8 SIRT7
AP1B1 URGCP MILR1 ZCWPW1 STXBP1 SOX2 DHX29 UNC119B PFKP CHMP6 HGD NOTCH1 STXBP3 TNFAIP2 MAP3K14 ASL CREG1 DRC9 LILRA6 C2CD5 DHRS4 EZR MUC16 SIRPG MRPL19
KDM5A NFKBIB SPA17 KLHL2 PRH1 KLHL22 SULT1B1 PCDHB12 TRIM66 KIF5C LILRB1 AMPD2 FOXH1 LAPTM4B PIERCE1 CER1 FLVCR2 MACF1 SYTL3 MAP3K1 GCH1 DEPDC5 TRANK1 PSRC1 PRKAA1
DOK1 TNFSF12-TNFSF13 IL17RB ETV1 DENND1C AFG3L2 STAMBP SLFN12 MBOAT7 PTPN6 FPGT JMJD7 TNS3 CENPE FRRS1L ARHGAP26 RNF167 GMIP PANK4 FAT4 NDP RGS18 HLF PFKL DNAJB14
SYK BASP1 FFAR2 TRABD P2RY13 P2RX1 HR RAB31 APBB1IP NCKIPSD ST8SIA4 HDHD5 L2HGDH ANKRD37 FGL2 RIMBP2 PPP6C PPFIBP2 SLC25A14 CPED1 IGF2R TMEM106B IL4R ZFR2 STX1A
TCEAL2 HIPK1 STC2 MYLIP TLE1 GNG10 STOML1 ZBTB35 GPT HOXA7 RAB4B WDR4 PLXNB1 SARS2 COL21A1 OGDH SPAG1 NRAS DAAM2 MEIS1 INPP5F IL11RA RMI1 ENC1 KAT7
MCM3 SLC46A3 ADARB2 CBL CDK9 ISCA1 ELL2 CNTN1 EGLN3 TSPYL1 ZEB2 TMEM47 ITGAL CCDC170 THAP11 FAM50B LOC124900388 BAG3 CYP2W1 NAP1L2 HCK SKAP1 ODR4 RALGPS1 ENDOG
ETS1 CD3E NCOA3 CMKLR1 PNMA8A CNTFR ABCF1 GRAMD2B PAPPA FPR1 RAB4A LGR5 ALG12 CRHBP IGSF6 REXO4 SEL1L3 DIAPH1 NMD3 ADPRH HLA-DMB GCHFR CCDC92 SNCB DACT1
RRP12 KRT34 FOXJ1 CD37 DYNC1I1 CCDC81 EIF4E POLG2 ANAPC2 ADGRE2 OGDHL SF3B3 NME8 BSCL2 CTAGE8 NAALADL1 DNAH7 LNPEP ETNPPL DDX10 GNA13 TSPO KCNA10 KYAT1 SLC2A6
SLC12A5 ATP6V0D1 VSTM4 ARL4A CAPNS1 DLK2 PTPRK COL1A2 RRP1B TUBA4B ESM1 GADD45G SLC5A5 THG1L ADA2 SCRG1 NOC2L KCTD11 CSGALNACT1 RALB CDC37L1 ECT2 USH1C NCF1 USP6NL
RINT1 LOC107987462 DBH MAPK10 WDFY3 ENTR1 MAP3K8 FCAR MTUS2 CA6 RPA3 CDK5RAP2 GMDS HAPLN1 SGSM3 CYP1A1 GFPT2 MOBP PKNOX1 MCF2 ARHGAP24 SNAPC1 BRD3OS ST3GAL5 SRD5A2
CHMP1B LPO ACO1 NECTIN4 NUDT18 PLOD2 ZMYND10 IRF8 SLC22A5 DGCR2 NCALD SLC9A1 GNAQ HSPA1L H2AC4 TMEM151B SLC4A4 LRP10 ANKFY1 HIVEP3 TMEM35A SELENOT APOBEC3F ATXN7L1 CEP104
SLC7A7 GNPDA1 CD5 MTMR6 ALPG CLXN DBF4 KCNJ2 WDR47 RFX2 THAP3 ADAMTS2 SLC27A5 SURF2 CD248 PVALB PCDHB6 ID3 ZBBX KLC3 PID1 RNASEL LIMD2 TMEM101 STX17
ISG15 HARS1 PRKACB PPARGC1A ATP6V1G2 MSH6 EPCAM CCDC69 HLA-DRA OXT DOCK10 LEFTY1 UNC5C SLC44A1 SLC11A1 CYP26B1 LOC124906748 TSPYL5 THAP1 EFHC1 COL6A1 CRIPTO3 SH3YL1 TOPORS SMC5
MRPS2 TNR CFP NUDT2 NADK EXOC3 PLAUR SNAP91 INTS5 GRAMD1C SLC38A4 SYT1 CXCL5 NUDT19 PTBP2 RHEX CHST1 DOLK RABGAP1L ZNF260 CFAP45 TTC12 DDAH1 ZNHIT1 SHTN1
COL6A3 NACC2 CYP26A1 DDX51 AMT GRHPR RFK CEND1 TUBB4B PLXNB2 PLXDC2 LEFTY2 KCNJ9 ADM PDE6G CLEC4A GCGR GIN1 CST2 CAAP1 AGPAT2 FMNL1 TRPV4 PDCD1 NLRP3
BIRC3 DPM2 CXCL3 MAN1B1 HIPK3 WARS2 ELMO1 SERPINB9 NT5E EREG LGALS9C PTGS1 UQCRH UGT2B10 CCR1 KAT6A DUSP28 MST1R ACSM3 SULF1 EDEM3 NAPG ATP2B1 JADE1 RIGI
DNAI7 SERPINA6 ATG7 ARHGAP4 CLIP2 CCDC134 LILRB2 KANSL1L ALDH1B1 BLTP3B DIRAS2 RIOK2 SLC25A24 ZBTB5 LY6G5C PILRA CP DDX24 PACRG SH2D4A TJP2 ARHGEF10L TRIM25 DDTL TNFRSF1B
NELFB AMDHD2 FAIM2 C1QTNF3 RESF1 SEC16A TRAPPC3 OXSR1 CCL17 IBSP SOX17 NMRK1 SNAI1 PDE3A OSBP2 TBX19 MAPKAPK3 FGF7 METAP1 PRB4 FBXO31 TSKU TOP3B PSTPIP1 ZNF331
TRAF1 POLR1G HS6ST1 RNF208 TRMT5 HLA-DOA NBEA TOM1L1 CST5 SDF2L1 HCFC2 SPI1 TBC1D2 GPS1 SNX2 OMG NPPB ALDH2 CCDC106 PROP1 BCLAF1 ABHD5 WDR62 GRAP2 PDSS2
NR1H2 SCN1A KIF20A LOC128966570 IL2RA SMARCD3 CYBB LILRB4 THRA MOCS2 KIF3A ITGAV SLC25A1 RTCB PLD3 COPZ2 TLR2 SPATA7 ANAPC15 H1-10 PBXIP1 SBNO2 FRS2 AGFG2 ZBTB39
TBXAS1 SOD2 CLK4 PTGDR2 AGO3 GTF2A1 PRKAG2 IL23A ASDURF LOC124900193 RNF11 TGFBR1 CMTM6 DBR1 CNTNAP2 SCGB2A1 BBS7 H2AZ2 LYST FOXO3 SLC31A2 PTBP3 VPS33A TTC28 JAK1
LILRA5 THBS4 CARMIL1 ADAM8 HTATIP2 EPHB2 SOCS1 GPR21 PEG3 PON3 MCM9 REST PAOX CRISP2 FA2H SPOUT1 TMOD1 CLDN15 CD4 PAQR3 MARK2 PRR16 SNRPN ARHGEF28 SSTR1
TSGA10 ABCA1 SH2B2 MED7 IL5 PLAAT3 ZNF711 SLC30A5 MYD88 ZBTB14 ZNF761 CCL13 TSC22D1 SCN1B SERHL2 VCPKMT HLA-DRB1 SLC16A2 AGTR1 KCNQ1 CTSD STMN4 PPP1R17 DNM3 ASTN2
MEGF9 PRKAR1B EIF4G3 SMC4 DNAI1 ZNF280D VAPA SIAH2 OR52A1 UBE2E3 B4GALNT1 KLHL1 ARSJ R3HCC1L ADAMTSL4 LYRM1 MMP17 ABCG2 SLC6A11 FPR2 LILRA1 TRIM37 PEX16 FOCAD CYTH1
DUSP14 PF4V1 SLC6A7 NAAA TIAM1 PALS2 SLC25A38 GNG3 KIF25 CPT2 LY6H SLC15A2 RAB11FIP2 KIAA0513 CLPB PHGDH CLDN7 RFX3 DNAJA4 CXCR1 TUBA8 NFE2 PIK3CG SELE CAND2
MMP3 UQCRB SOX4 TZMP1 LGR4 PTGFR IGHMBP2 WRAP53 HELLS ARB2A FOXC2 GDF7 ADAP1 RABL6 CGRRF1 TNIP1 KPNA2 FBP1 CYP39A1 ABCG1 ZNF510 ZNF672 KRT33B RCN3 KCND2
NT5C2 PEX6 TLR8 PLA2G2D MAP1LC3C MANSC1 COQ4 DHX38 TINF2 CILK1 ARPC4-TTLL3 KRT16 CCDC85C TRAPPC8 ASRGL1 LMTK2 GEMIN7 PHTF2 CR1 SLCO1B3 LAMA4 MAGEC1 VRK1 ADCYAP1R1 PITPNB
TMEM38B FRY S100A2 EVI5 DPPA4 SFXN1 RIN2 YTHDC1 WFDC2 MOG CAPN7 RWDD2A CLTA SCARA3 KANSL3 DNASE2B USP8 SPON1 CHRNB2 DSE ZNF208 RABAC1 ABCA7 FBXL5 UPF1
TRIM16 KLRC1 SPEF1 ATP10A IFT88 EVA1B ELF4 POLR1E NCK1 EIF1B LRRN3 KDM8 ZAP70 CNRIP1 DPP3 RANGAP1 SLC38A12 NTSR1 CIITA CCDC88A MADCAM1 TEX13B LIN28A GRAMD1B BCL10
TRPM6 IRAK4 ZNF780A FBL PCYT2 OLFML2B SREBF1 MMP9 HOOK3 ZC3H3 CNN2 OGFOD2 NFKB1 NOC4L RXYLT1 TRIM22 TPPP3 HAPSTR1 RPS6KA4 SIRPB1 EML1 PRRC2B HLA-DRB4 PDCD6 IL17RA
TRMT1L ZFTA CALCR GJA1 PPFIA2 GPR176 TACC3 HSD17B8 POU5F1 CSF1 BBLN KCTD12 NUDT1 MBIP LYSET EHMT1 SLC17A1 CPEB3 RWDD3 TRAPPC13 ATP6V1E1 PRB2 DSG2 TUT1 LIME1
TPM2 PLAA DENND4A DMAC2 CDK11A PKD2L1 MEPCE ATRIP DLX5 PVR TSTD1 CTLA4 RBP1 STX2 ERCC6 ZC2HC1C CDK20 FAM107A ANKH TAX1BP3 PDGFRA NME5 PDCD1LG2 IL19 CAMKMT
APOBEC3A_B MUC5B STMN2 NID2 CALM1 EGR1 CYP1A2 IMPA2 RGPD1 PEX13 AP3B1 PKP3 DNALI1 BCL6 TNFAIP8 MICB ARMCX1 APLP1 SPTBN2 SCN2A MXD1 SMR3B GTF3C5 KLHL27 PTGIR
KRT33A NABP1 ANKRD44 ANKMY2 LEPROT GNB3 PTCD2 SDHA GLE1 ABCB11 IFT54 HOXA6 NHERF4 TLR3 PIGZ ATP8B2 DCTN3 BCL2L10 TTBK2 HTN3 PRPF4 GPR75 APH1B PPP1R9B EYA1
MYRIP TAPBPL ARFIP1 MAP9 UBE2L3 TCTA PLEC PENK CREB3L4 PRDM5 CNTRL LOXL2 INSL4 GNB2 HLX ANGPT1 WDR25 CCDC198 NCKAP1L PRDM12 USP11 FUT2 ADH5 FOSL2 SLC2A11
PLA2G12A BCAR3 HMGCR UFL1 DNAJA1 STK32B COL11A1 UGT8 MSRB1 SAMD9 LAG3 NRG1 ARPC5L KCNK10 PLEKHS1 CDK18 HMCES CNTLN KCNK12 DLEC1 UBA7 OVGP1 RPP25 LYRM9 ID4

Decreased expression (774):
SLC35F2, ZDHHC6, HACD3, ADI1, CD320, KDM3A, FABP5, GDF15, ZW10, NISCH, NLRP2B, DHRS7, MAT2A, HMG20B, SUPV3L1, CCNB2, GNAS, BLMH, NGRN, TCEAL4, ASAH1, RGS2, LOC124907782, HSD17B10, FBXL12,
HERPUD1, DYNLT3, GTPBP8, CTNND1, AKAP8, CD58, TMEM50A, HYAL2, SPATS2, DNAJA3, CRK, ABCC5, DPP8, APH1A, ZNF274, ICAM3, TBX2, NVL, S100A4, POLR3C, GPHRA, ILKAP, PSMB8, TWF2, VPS28,
GALE, BACE2, DEXI, HYOU1, HEY1, IFNAR1, GLOD4, NT5DC2, NCK2, CITED1, RNF103, DFFA, DYRK3, PSMB10, MSTO1, PNRC2, ZBTB44, ABCF3, MOSPD1, TIMM9, DAZAP1, PIGQ, POLR3E, LPL, SUV39H1,
PCDH8, CXCL14, NKAPD1, FUT1, NIT1, ST6GALNAC2, ITGB1BP1, SACM1L, AGAP4, NDUFA7, SH3GLB1, UBL5, ZFP36, NFKBIL1, TSEN2, RAB38, RHBDF1, MRPS22, RPIA, KLHL12, ELSPBP1, AOC3, NETO2, PRKCQ, ADO,
CALM3, MRPL9, PCNA, DVL3, WASHC4, A2M, PGM5, EIF4EBP1, KANK3, BFAR, PIEZO2, PIEZO1, ARHGAP15, E2F6, TMED9, ZNF706, PRKCD, C2CD2, ZXDB, HOXB13, FSTL3, EMP2, RHOQ, SLC19A2, HAX1,
RAB5B, SNCA, LUM, MOXD1, DCAF6, PTOV1, ZNF318, MARK1, NGFR, OPRD1, PPP4C, TRIB3, WASHC5, TIMP3, SHARPIN, MKNK2, IFRD2, RPP30, MECR, SH3GL1, LPGAT1, MREG, SPON2, GET1, TRIM13,
RPL4, ATP11B, RPS6KA3, GFRA1, ETFA, BLVRA, RPL19, SEMA3G, PDCD4, NIBAN1, ADA, PHKB, OSBPL9, ERH, PSMA6, NSMCE4A, PCCB, CCNH, EGFL8, TFCP2, PARVA, HOXD11, PPP2R5E, TEAD3, CALU,
CDK5RAP1, COPS7B, ATF3, PARN, NXN, ZNF91, MRPL46, RBM4B, OTOR, RPS27L, CRNN, ARHGAP17, SRSF4, AGAP1, FAH, TSPAN15, MMRN2, CTDSP1, MSH2, UBC, TPD52-MRPS28, EDC3, MYO9A, NPTX1, CLDN5,
AUNIP, LTA, SFTPD, DHRS3, HOPX, COPS5, TIMM8B, GRTP1, PLEKHA8, CDKN2B, FAF1, USP22, ARHGAP32, HP1BP3, SLK, SLC4A3, TRIM39-RPP21, PSMA4, IGF2BP2, GTPBP2, CTSH, RAB11A, SMIM29, DCLRE1A, TRIOBP,
ALOX15B, TESC, SLC12A8, SOD1, ZNF324, USP27X, SLC6A15, SDC3, TOPBP1, LEP, SLC25A32, RNF115, RGL2, KCTD13, RPS12, PCDH12, UAP1, FGD1, TLK2, MED28, HLA-C, SPHK1, TOMM70, CDC34, HTR3A,
BIN3, PKN1, YBX1, GYS1, EXTL1, ASCC3, NELFE, TMEM109, ZSCAN9, ICAM4, UBE4A, SERPINA5, BRINP2, PSMD13, NPIPB5, ATP1B1, GPHN, CCL14, GPC1, NOD1, PDS5A, RPS4X, ADAM23, NLK, POGZ,
MMP24-AS1-EDEM2, HLA-B, ALDOC, ZBTB16, RPLP2, GPC3, TMEM87A, SLCO2A1, MAP2K1, CAB39, CHD1L, PRR7, HDLBP, TDG, CERS2, SEC61A1, RRAGB, ZNF263, AHSA1, TIPIN, TACC2, ST3GAL4, WWP1, CDK1, METTL25B,
OXTR, HSF2BP, LBR, VPS72, RPS10, FAM114A1, CLN6, KDM1A, NENF, RPS11, RHEB, SKIC2, MRPL58, CCL5, FOXO4, KRABD4, CD70, CPLX3, YBX3, CMC4, CASP3, HLA-E, RAB22A, CTSL, FBLN5,
ZNF250, FAT1, KCNS3, NIF3L1, CDKN2C, COPG1, HMBOX1, ARHGAP19, YY1AP1, CHPT1, SNX4, ARHGEF10, ZNF16, GAMT, PLEKHM2, LYVE1, RALGAPB, WDR13, THOC2, PABPC4, RPS8, MTA2, LOC128966597, DNAJC5, CLIC5,
NPAT, HGFAC, PRPSAP1, CNDP2, LHFPL6, SPOCK1, INTS14, GALNT6, NR0B2, HADHB, PDIA6, ZNF202, KCNG1, IRAK1, ZNF410, ENTPD6, PSMG1, PSMF1, CRYAB, RGS1, HOXD13, MGAT4B, RETREG3, HOXA5, FKBP14,
VKORC1, RXRG, OAS3, MTDH, VBP1, MIA, EXOC2, BEAN1, POGLUT1, DBF4B, EEF1B2, SMARCD2, KCMF1, UBA52, STN1, PCF11, CTNNBL1, NOP53, CHIT1, CNBP, GMPPA, OIP5, NEUROG1, VRK2, GUSB,
FAABTP, ZMYM3, MRPS11, TRIB1, APOA4, SCNN1B, RMND5A, NUAK1, INSR, RNF126, HOXD9, SHFL, NTAN1, ITGA2, HS2ST1, ABCB1, MICALL2, THNSL2, SCML1, CATSPER2, RPS6KC1, SETD1A, NUCB2, TPT1, SSTR2,
IRF6, CD22, NR2F2, KIF14, EXT2, BLOC1S1, EIF2B4, LTBR, CBFA2T2, XPNPEP2, RBM6, FZD6, ECD, PABPC3, TTLL12, ANKRD10, RNF5, SEZ6L2, NBPF3, PLEKHO1, SLC35B1, HOXD10, RPS15A, STRN4, NOL3,
PCBP1, CSAG2, FOXJ2, P3H4, DNASE1L3, PSME1, MACROH2A2, GTF2H1, RPL9, PYDC1, RFC2, MED9, BUB3, CD151, PAEP, TWNK, RPLP0, UBTF, PPP1CC, CSRNP2, CSNK1G2, SPCS2, FDX1, PPT2, GNG5,
TPGS1, PPIP5K2, SSR2, ANAPC1, RPS3A, KCTD14, PTK7, DEGS1, PA2G4, DENND1B, NUDC, AMOT, TRIP4, SLC45A2, INHBE, SFTPC, AGBL5, PI4KB, PKIG, ACTL8, TM9SF4, PSMB9, OCA2, NARS2, MAZ,
FNBP4, FGF21, ZNF32, EIF2D, COX7B, GFOD1, NT5DC3, NUP85, RPL27A, RNF144A, MRPL33, TRAF5, PTPRF, SHOC2, ATP2A1, CD55, SOCS2, GTF2A2, TM9SF2, KHSRP, NACA, ROBO4, DCSTAMP, KCNK3, CRBN,
PARP11, PRSS8, SH3BP5, CLPX, SRSF6, KBTBD2, VAPB, FHIT, DKC1, SPCS3, ALG9, THSD1, PMM2, TMEM214, BTBD1, PDLIM3, SINHCAF, KRT4, RPL26L1, DNMT1, LSM6, HSPB6, RBBP4, RBBP9, NOL8,
SNTB2, YWHAE, EED, RPL10A, ZFAND3, KLRF1, PYGO1, H2BC14, EFNB1, STK25, GTF3C1, SRSF7, TRMT61B, URI1, ZMPSTE24, EGFL6, MED13, BBC3, ANXA7, RABL3, TOMM40, RPS7, HLA-G, HBQ1, YWHAB,
JUN, PSMD14, ADGRF5, NECAB3, HHAT, CBFB, LIMS2, NOS1AP, MAP3K4, PAM16, MARCHF5, EEF2, PDCD11, TIMM44, RPL41, PDPN, RPL38, CTSZ, RPS18, CRABP2, PACSIN3, FARP2, BCS1L, ETV5, TGDS,
PPP1R14D, CCDC102B, S100G, ACSL5, TARS2, TRIP10, VEGFD, POLA1, TUBA1B, ACOT9, PSMB4, THBS2, ASCC2, PPEF1, SCCPDH, MBOAT2, TNFRSF1A, HELZ, ATG4B, WDR73, TMED10, MAGT1, RPS24, PPP1R14B, EPS8,
TCF15, DHRS2, METTL22, JCHAIN, CAP1, BHLHE40, RPL23A, PCM1, TXNDC5, TLE2, ZNF787, CADM1, NAA10, BCAM, RPL29, SERPINF1, OSER1, HOXA4, FTSJ1, PLIN2, BRCA1, G3BP1, SH2B3, RPH3A, TUBA1A,
GRN, MEAK7, PRX, LYPLA1-TCEA1, PLA2G15, ATF6, AQP3, SNX1, RBM8A, PSMD10, UBE2Q1, POLR2H, P4HB, CTRB1, ARMH3, TIMP1, SGTA, RPL27, MRPL37, MYDGF, FAM110D, MMP2, BARD1, PSMA3, DGAT1,
H1-5, ACYP2, GPR161, TMEM51, GID4, STON1, ORC6, HPN, SLC2A10, PSMC1, HSD17B6, EPB41L2, RPL32, ATAD2, PBX2, ZXDC, PIGG, POLR1B, ATXN2, RPP40, NFRKB, RPLP1, DSN1, CRYZ, BLM,
NCAPH, TUBB6, PRR15L, MAIP1, SPINK1, TIE1, MLPH, RRAGC, FABP2, LRP5, BMP2, ZFP69B, MTHFD2, ENTPD5, SERPINA3, STT3A, MEGF8, FBLN2, PLOD3, BMP3, IRF2BP1, DCAF10, TRAPPC4, CNOT7, ARPC2,
CYP11B2, MMP8, RPS5, DNAAF3, FAM50A, ADPGK, RPS6KA2, HMGN4, ZNF430, YME1L1, GGTLC1, SIN3B, LDHD, PRIM1, SATB1, PPP1R13B, POLR1A, TGFBR3, RPL11, RPN2, USP25, PRKAB2, CSTF2, EIF5AL1, PLEKHH3,
ENTREP3, PLEKHF2, SLC6A8, RPL13A, PPP2R3B, MCAM, RPS29, MOGS, PDE6D, ILK, GPC4, POGLUT2, FGL1, TAF4B, VPS26A, ART3, SYNM, POLR1D, NDUFA1, PLA2G1B, BAG6, GOLGA8A, CTNNAL1, TMEM11
